Visual Chrdl1 Post-Natal 14 GSE108483 1
Mus musculus, Enrichr library RNAseq Automatic GEO Signatures Mouse

Study: GSE108483
Set type: genes differentially expressed between conditions of a GEO RNA-seq study

Up-regulated or higher (250):
Slc26a2, Hunk, Cpt1b, Nfix, Hyls1, Gm13680, Llgl2, Itih2, CR974586.2, Tlr5, Eif4ebp3, Gm12286, Slx4, Mmrn1, Trim30d, Gm5697, Phldb2, Adgra2, Hrk, Cd300lg, Nppc, Alpl, Cfap184, Lbp, Krt80,
Kirrel1, Tcea3, Efemp1, Dkk3, RP23-253I14.4, Kdg4-ps1, Gm14416, Rbp1, Renbp, Anxa1, Klhl34, Gxylt2, Tenm2, Thbs2, Sema3g, Gm8337, Slc7a11, Tns2, Fkbp10, Lepr, Kcnk5, Svep1, Bmp6, Atp6v0c-ps1, Stra6,
Gm21093, Adamts1, Slc22a2, Gm5784, Ccl21b, Lpp, Rdh1, Cldn19, Acta2, Cgnl1, Zfpm2, Col3a1, Olfml2a, Ctxn3, Slc12a7, Slc22a6, Itpkc, Myh11, Lsr, Prph, Arsi, Fn1, Fbn1, Podxl, Xpc,
Twsg1, Alms1-ps1, Gm28438, Abhd12b, Myom1, Glp1r, Ikbke, Grxcr2, Drc11, Parm1, Gm10297, Mrc2, Ccl21f, Smpdl3a, Anpep, Cox7a1, Gm20431, Gm2974, Itga11, Tbx18, Rpl36a-ps2, Cavin1, Cped1, Homer3, Dcn,
Col1a2, Scnn1a, Igf2, Gm20257, Ca13, Thbd, Akap12, Ahcy, Gm6682, Slc6a20a, Gna14, Fermt1, Thsd1, Tgfbi, Vcp-rs, Ebf3, 3300002I08Rik, Stard13, CR974586.6, Cyyr1, Slc39a5, Gm3756, Vwf, Aldh1a2, Flnc,
Tnxb, Epn3, Gm14681, Gm14288, Thbs1, Kank2, Armcx4, Fbln5, Trim12c, Dse, Ppl, Itga3, Alx4, Gstt3, Gm6793, Ccdc78, Tnfrsf10b, Gm10076, Pdcd5-ps, Gm14760, Ccdc170, Slc37a2, Gm12693, Dars2, Wdr76,
Syt15, Neu3, Sgsh, Rpl9-ps6, Ddr2, GM20390, Sfrp1, Mroh5, Trim56, Ctxnd1, Thsd4, Col1a1, Lox, Krt2, Ptgfr, Pgf, Rcn3, Gm6316, Ccl28, Myof, Osr1, Pdzk1, Ret, Gpr161, Stard5, Slc26a3,
Mrgprf, Zfp395, Akap3, Gm5127, Efna4, Dennd2c, Slc13a4, Procr, Notch2, Gm5641, Aebp1, Nlrx1, Fgf5, Angptl2, Six2, Adamtsl3, Gcnt4, Gstp2, Myoc, Tnfsf13, Gm8399, Lamc3, Il13ra2, Fbln1, Sned1,
Ptprh, Lamb2, Slc2a4, Odad2, 9130213A22Rik, Lamtor3l, Gm14494, Fsbp, Eln, Gm29808, GM9812, Wfikkn2, Syngr2, Irag1, Best1, Tshz2, Tagln, Erg, Etv6, Trh, Rpl3-ps2, Casp12, Pik3r5, Gm14586, Grm2,
Ntmt2, GM10702, Elmo3, Zbtb42, Shisa3, Lmntd1, Mtfr2, Slc43a2, Anxa2, Gm6180, Fmod, Cdh1, Ccdc191, Cdh5, Slc16a9, Smoc1, Esyt1, Prss8, Zfp133-ps, Fam163a, Glns-ps1, Bloc1s2-ps, Myo18b, Gm20708

Down-regulated or lower (250):
Calcr, C920009B18Rik, Xlr3a, Fsip1, Ide, Gm10912, Trmt112-ps2, Acy3, Tfap2d, Lrp12, Crabp1, Isl1, Kcna5, Lin28b, BC022960, Efcab10, Aurkb, Cd4, Kcnj2, Cyp26b1, Gal, Barhl2, Ngfr, Trex1, Gvin2,
Oprk1, Plb1, Ncaph, Aldh3b1, 1700030K09Rik, Plin5, Msln, Irs4, Tmem26, Ccn4, Tlcd1, Dalrd3, RP24-77E13.4, Cmtm8, P2ry1, Tdrd9, Gm13453, Dmgdh, Ppcs, Gm2897, Slc18a3, Ptrh1, Chat, Cyren, Penk,
RP23-281F13.1, Dlx6, Syndig1l, Tmem273, Rgs9, Sack1f, Tmem215, Rps12-ps3, Sinhcaf, Lrrc10b, Gng7, Dbr1, Trim6, Irf4, Adra2b, Gm20474, Fign, Gpr88, Ifi27l2a, Arhgap15, Gm3252, Gm45105, Psmb8, Sp5, Ctla2b,
Klhdc9, Htr1d, Spint1, Prdm1, Synpr, Gm2244, Tac1, Baiap3, Lrrc18, Gm3468, Tnfrsf8, GM43796, Coch, Pcdhb19, Edem2, Nxf7, Slc2a4rg-ps, Pof1b, Gm6767, Arhgap36, D130007C19Rik, Nlrc4, Klhl13, Ecel1, Ankrd23,
Coq6, Sap25, Pnldc1, Cdkn2b, Slc10a4, Slc13a1, Nexn, Ttn, Cd300c2, Mok, Cyp19a1, Dmc1, Kcnv1, Six3, Wnt10b, Klhl1, Gdnf, Sh3rf2, Adcy5, 1700128F08Rik, Mcmdc2, Rbx1-ps, Lingo3, Slc35d3, Magel2,
Vwa5b1, Medag, Drd1, Rrp9, Mc3r, Gm28362, Rpp40, Pde7b, Gm9755, Lmo3, Zcchc12, Stac3, Gpr160, Ap1g2, Tubd1, Trim43a, Foxp2, Chrdl1, Slc35f4, Gm9892, P2ry6, Ncmap, Gabrq, Ptprc, Ntrk1,
Cfap95, Lrrc9, Fcgr3, Inf2, Tcfl5, Nkx2-1, Vmn2r87, Zfp97, Dbh, Trip6, Fbl-ps2, Casq1, Pim1, Stx19, Scn4b, Zfp1003, Gm10175, Zfp1009, Hsd17b13, Gm10146, Rarb, Gm3739, Isca2, Tph1, Spry2,
Capn11, S2bpcox16, Cfp, Zfp979, Galr1, Slc22a4, Hmcn2, Ido1, Or51e2, Dclk3, Serpina9, Gm8956, Fyb1, Gm7331, Mttp, Rnf17, Ppp1r1b, Samd15, Dnaaf8, Sp9, Spag1, Plekhg4, Higd1b, Ap4m1, Rps12-ps9,
Sv2c, Sulf1, Scn5a, Tacr1, Hap1, GM28048, Gm9925, Zp2, Sema3a, Gm3752, Peg10, Psmc3ip, Crocc2, Pcp4l1, Wnt11, Slc5a7, Gbx1, Hmox1, Cysltr1, Adora2a, Rxrg, Scx, Gm8206, Ahcyl, Pappa2,
Rpl10a-ps1, Nfxl1, Actn2, Wdr27, Spic, Drd2, Rasd2, Hdc, Chodl, Impg1, Npc1l1, Gjd3, Tnfsfm13, Ccdc42, Cenpe, Pde4c, Hmgb1-ps2, Lhx8, Pde1b, 4930447C04Rik, Cfap206, Pgr15l, Ccdc90b, CCL21C, 2810047C21Rik1
